Gene set: MGS131 Human prim myoblast diff v undiff PMID 15336692
Species: Homo sapiens
Database: Enrichr library SysMyo Muscle Gene Sets
Study: PMID:15336692
Set type: genes differentially expressed in disease samples or models against controls
Resource: http://sys-myo.rhcloud.com/

Up-regulated or higher (67):
- RASSF4 (Ras association domain family member 4)
- LPIN1 (lipin 1)
- SLC2A5 (solute carrier family 2 member 5)
- KLHL41 (kelch like family member 41)
- OPTN (optineurin)
- MYL2 (myosin light chain 2)
- SLC6A8 (solute carrier family 6 member 8)
- RNF13 (ring finger protein 13)
- FASTKD4 (FASTK mitochondrial RNA regulator 4)
- CCDC51 (coiled-coil domain containing 51)
- F13A1 (coagulation factor XIII A chain)
- LUM (lumican)
- SERPING1 (serpin family G member 1)
- CHMP4A (charged multivesicular body protein 4A)
- ZCCHC24 (zinc finger CCHC-type containing 24)
- TCTN1 (tectonic family member 1)
- MYL11 (myosin light chain 11)
- SGCG (sarcoglycan gamma)
- PDLIM3 (PDZ and LIM domain 3)
- NEB (nebulin)
- ATF4 (activating transcription factor 4)
- RASSF2 (Ras association domain family member 2)
- MYH8 (myosin heavy chain 8)
- TNNT2 (troponin T2, cardiac type)
- C2orf69 (chromosome 2 open reading frame 69)
- MYL4 (myosin light chain 4)
- PBXIP1 (PBX homeobox interacting protein 1)
- ZBTB20 (zinc finger and BTB domain containing 20)
- AKR1C1 (aldo-keto reductase family 1 member C1)
- PBX1 (PBX homeobox 1)
- HLA-C (major histocompatibility complex, class I, C)
- ACVR1 (activin A receptor type 1)
- BTG1 (BTG anti-proliferation factor 1)
- LHFPL6 (LHFPL tetraspan subfamily member 6)
- PTGS1 (prostaglandin-endoperoxide synthase 1)
- LAMA4 (laminin subunit alpha 4)
- BIN1 (bridging integrator 1)
- FADS2 (fatty acid desaturase 2)
- CFB (complement factor B)
- FNDC5 (fibronectin type III domain containing 5)
- CDK19 (cyclin dependent kinase 19)
- TNNT3 (troponin T3, fast skeletal type)
- PPP1R12A (protein phosphatase 1 regulatory subunit 12A)
- C22orf39 (chromosome 22 open reading frame 39)
- CCNG1 (cyclin G1)
- MXRA5 (matrix remodeling associated 5)
- EIF4A2 (eukaryotic translation initiation factor 4A2)
- NENF (neudesin neurotrophic factor)
- FN1 (fibronectin 1)
- ACSL1 (acyl-CoA synthetase long chain family member 1)
- HSPB3 (heat shock protein family B (small) member 3)
- MEDAG (mesenteric estrogen dependent adipogenesis)
- CEP57 (centrosomal protein 57)
- MUSTN1 (musculoskeletal, embryonic nuclear protein 1)
- CALD1 (caldesmon 1)
- UBAC2 (UBA domain containing 2)
- RCC1L (RCC1 like)
- GAS1 (growth arrest specific 1)
- PABPC1 (poly(A) binding protein cytoplasmic 1)
- FBXO32 (F-box protein 32)
- C1S (complement C1s)
- CXCL12 (C-X-C motif chemokine ligand 12)
- CEACAM5 (CEA cell adhesion molecule 5)
- SH3BGR (SH3 domain binding glutamate rich protein)
- AGL (amylo-alpha-1,6-glucosidase and 4-alpha-glucanotransferase)
- TPM2AC245150.1
- STAT3 (signal transducer and activator of transcription 3)
